Organism: Homo sapiens
Source: CM4AI KOLF21J CRISPRi Gene Perturbation Atlas, Harmonizome

Up-regulated genes (263):
ABCB1, ACMSD, ACSM1, ADAM29, ADIRF, AGPAT4, AKAP6, APOBEC4, ARF6, ARHGAP21, ASB15, B3GNT8, BECN1, BTNL2, C16orf82, C1orf105, C1QTNF9B, C3orf52, C3orf80, CAAP1, CATSPERD, CBLC, CCM2L, CD69, CDKN1C,
CFAP119, CFAP276, CFAP47, CHPF2, CHRM4, CHRND, CIMAP2, CPNE9, CPZ, CRYBA4, CRYBB3, CTAGE9, CTRL, CX3CL1, CXCR5, CYP2B6, CYTH4, DAND5, DPYSL2, DSG1, DYNLRB2, EIF3I, ELFN2, EMID1, ENPEP,
ENTPD2, EPCIP, EPN3, ERLN, EVA1A, FAM180A, FAM180B, FAM209A, FAM221B, FAM229A, FBXO25, FCAR, FOXD1, FPR1, FRG2C, FRMPD1, FSHR, FSTL1, GALNT13, GBP6, GBX1, GBX2, GCM2, GDF7, GGACT,
GJA5, GJD2, GK3, GMNC, GNAI2, GNG8, GPC4, GPRASP3, GRN, GYS2, H3-7, HBA1, HES1, HLA-DOB, HSD17B1, HSPB2, HYAL2, IMPG1, INPP5A, IREB2, IRF3, ITGB7, ITIH6, IZUMO3, IZUMO4,
JAML, KCNC2, KCNK10, KDM5A, KDSR, KISS1, KLHDC1, KLHL10, KNG1, KPNA7, LAIR1, LAMA4, LCP2, LEO1, LGALS2, LHFPL3, LHX1, LOXL4, LRCH3, LRRC23, LRRC46, LRRTM2, LRTM3, LTC4S, MAL,
MALSU1, METTL17, MIDN, MOS, MPIG6B, MPST, MROH2A, MROH5, MS4A5, MTFP1, MUCL3, MUSTN1, MYCN, MYH15, MYL5, MYL7, MYOCOS, NCCRP1, NFAM1, NME6, NOL8, NR1I3, NUP214, OCSTAMP, OLIG1,
OPN4, OR14A2, OR2D3, OR9Q1, P2RX2, P2RY13, PAPOLB, PAX5, PCDHAC2, PCDHGA11, PCDHGB1, PDK4, PDZD9, PEAK3, PEAR1, PGBD4, PGP, PHF24, PLCD3, PNLIPRP1, POLR1B, POMGNT1, POPDC2, PRDM8, PRSS36,
PRSS54, PRSS56, PSEN2, PSMA8, PSMC6, PTGR1, PTP4A1, PTPN22, PXT1, RAB3B, RASD1, RBM20, RBM24, RBM44, RERGL, RNASE9, RNF20, RNF225, RPP38, RPS20, RSPH1, S100A14, SAMD14, SAMD4A, SAMD5,
SCN3A, SCTR, SERPINC1, SFTPB, SH2D1B, SH3TC2, SIAH1, SLC22A6, SLC2A7, SLC6A2, SLC9D1, SLCO2B1, SLITRK6, SMIM36, SMIM41, SMTNL2, SOSTDC1, SOX21, SP100, SPATA17, SPATA31G1, SPN, SPRYD4, SRMS, SSC5D,
STAB1, STOML1, SVOP, SYCE2, TAF1A, TAF6L, TAS2R19, TBC1D22B, TBX3, TDO2, TEAD1, TEX36, TICRR, TIMD4, TLE6, TMBIM1, TMEM132C, TMEM143, TMEM190, TMEM225B, TMEM39A, TNIP3, TRIM15, TRPA1, TXNDC8,
UBE2U, UBQLNL, VN1R1, VPS45, ZAN, ZFTRAF1, ZNF285, ZNF436, ZNF514, ZNF750, ZNF98, ZPLD1, ZPR1

Silenced gene: KIF21B
